Organism: Mus musculus
Source: Enrichr library SysMyo Muscle Gene Sets
Set type: genes differentially expressed in disease samples or models against controls
Resource: http://sys-myo.rhcloud.com/

Down-regulated or lower (231):
Abcc4, Abhd11, Abhd14b, Acadl, Acadm, Aco1, Acot7, Acy1, Ada, Adgra3, Adgre1, Agpat2, Ahsa2, Amacr, Anxa4, Aprt, Aqp1, Arl2bp, Armc10, Arsb, BC028528, Bhlhb9, C1qb, Ca2, Camk1,
Carhsp1, Carmil1, Cars2, Cavin3, Cd5l, Cd82, Cd86, Cdc25c, Cdo1, Cdpf1, Cebpzos, Cep72, Cfp, Chpt1, Chst13, Cisd3, Cited1, Ckap2, Clcn4, Cmc1, Coa7, Comtd1, Cpap, Crip1, Crtap,
Cstb, Ctdspl, Ctnnal1, Ctsz, Cyfip2, Dapk2, Ddb2, Decr2, Dennd10, Dennd11, Dhfr, Dhrs4, Dhrs7, Dnase1l1, Dnase2a, Ebp, Ebpl, Echs1, Ehhadh, Eif2ak4, Eme1, Erp29, Evc, F7, Fabp2,
Fads6, Fah, Fam234a, Fkbp9, Fn3k, Fuom, Gale, Gcat, Gid8, Gimap9, Glrx, Gnb1l, Gng12, Golm1, Gpr155, Gpx7, Gstm4, Hcfc1r1, Hck, Hddc2, Hexb, Hibch, Hmces, Hsd17b11, Ifi30,
Il1a, Ipp, Irak1, Isyna1, Itga6, Jpt1, Kctd14, Kdm8, Khk, Kif21a, Kif23, Klk8, Krt20, Krt8, L2hgdh, Lefty1, Limd1, Lipt2, Lrp8, Lrpap1, Lrrc42, Ly86, Mad2l2, Maoa, Map3k6,
Mcee, Mertk, Mgll, Mgmt, Mid1, Mkrn2os, Mogat2, Mtfmt, Nags, Ndufaf2, Ndufaf7, Nek7, Nin, Ninj1, Nipsnap1, Nit2, Nln, Nme4, Nmt2, Nrm, Nt5c3b, Ntan1, Ntmt1, Nudt14, Nudt16l1,
Nudt8, Ocstamp, Ogfod3, Ola1, Pald1, Pdlim1, Pecr, Pgap2, Phyh, Pir, Plpp2, Pmm1, Pms1, Poglut3, Polr1e, Ppp1r36dn, Prkra, Prps2, Ptgr1, Pycr3, Qdpr, Qprt, Rabepk, Rassf7, Rbp1,
Rdh13, Ripk3, Rnf14, Rnf215, Rnh1, Rnpep, Rps6ka4, Rxylt1, Sacs, Scrn3, Sdhaf4, Selenom, Serpinb6a, Sin3a, Slc39a5, Slc66a2, Slc75a1, Snx14, Snx15, Snx2, Sp3, Spag5, Speg, Spr, Stk26,
Stk3, Tcaim, Tead2, Tedc2, Timd4, Tk1, Tlcd1, Tlr2, Tm2d2, Tmbim1, Tmem141, Tmem205, Tmem70, Tom1l1, Top1mt, Tspo, Tst, Ttc39a, Txnrd3, Ube2j1, Ubxn6, Ugt2b34, Ugt2b35, Upb1, Vamp8,
Vdac1, Xpc, Ydjc, Zdhhc2, Zfp324, Zfp946

Set: MGS1250 Murine E12 heart Knockdown Sp3 v WT GSE9124
Study: GSE9124
